# RAB42

Organism: Homo sapiens
Source: CM4AI KOLF21J CRISPRi Gene Perturbation Atlas, Harmonizome

Up-regulated genes (227):
CFC1, COX7B2, FOLR1, GPR52, CALHM5, HOGA1, CEACAM5, LVRN, PLBD2, IL5RA, SCYL3, SH2D3C, OR2B6, BMS1, C2orf80, HMBOX1, CASQ1, TMPRSS11F, NPY2R, PTH, ROS1, KDM5B, GCM1, TXK, KCNC2,
CFL2, PNMA5, SEC14L3, PADI6, SAPCD2, CD8A, HLA-DQA1, MT1H, CYP2U1, MAP3K19, TTC9B, SURF1, NFIX, WNT10B, ZAR1, PXK, DEFB109B, AMPD2, AHI1, SLC26A9, TEKTL1, PIK3C2B, DCAF12L2, NFILZ, RTN4RL1,
CAMK2A, SPDYC, SERINC4, STING1, GARS1, SERPINE3, ACOT4, F2, RSAD2, DHRS4L2, FGF3, LIPF, PCDHGB5, DERL3, VEGFD, POTEF, FAM86B2, KRT20, PPP4R2, CLEC6A, CCNE2, ANKZF1, CDSN, GALNT5, LOC114841035,
PRDM14, KCNA2, NDRG1, FBXL22, PSG9, LTB4R2, SLC35G5, SPEM1, H2BW1, TNFRSF6B, DQX1, LRRC61, TMPRSS4, FGD2, TPH1, OPN5, SLC10A6, CFAP52, XKR3, GPN2, GHRH, OR51A7, SHBG, CEACAM21, OR9Q1,
LTA, MMEL1, CYP4A22, TPPP2, SLC16A5, CD38, LGI1, ASB12, CRHR1, SLC26A4, GGA1, H2AC17, CDK20, CDCA7L, NYX, ACVRL1, TENT5D, WDR55, TNKS, DXO, SERPINB2, BTNL2, TSGA13, ADH1A, SUPT20HL1,
ASCL3, HRH4, HORMAD2, TRPC6, CLEC19A, RHOC, STEAP3, DMRTC1B, GSC, NPIPB9, ACOT12, BSPH1, FAM107A, AGBL4, FHL2, ANGPTL6, CIP2A, OSTN, DOK2, OR56B2, PTPN20, AK7, SHH, NEU4, RGPD4,
PAGE4, TRADD, LAMTOR2, ATOH8, FCAR, HHEX, LY6S, EPCIP, DCAF1, ARHGAP15, DPYD, ENTPD6, CYP3A43, PCDHA11, SLC15A5, HMGCLL1, SLC25A26, MAG, SLC30A1, SLC26A1, RHOJ, KLHL1, GATA3, PRR18, ECM1,
PRDM13, KLK6, ATOH1, NECTIN4, CD1C, SLC28A2, NASP, SFTA2, RBM26, SP4, KRTCAP3, C2CD4A, SULT1C4, IL17RA, PBLD, IMPG1, ELOVL3, TEX35, SHMT2, ATP13A5, TEX48, WWTR1, SPTBN5, HSPB6, PIK3C2G,
SMIM45, HBS1L, POU4F3, MOB1A, PLA1A, PABPC1L2A, SELPLG, GPR35, CISD3, CER1, ADGRE3, LAMB4, STEAP2, CLVS1, SPMIP3, VCX3B, CCDC88C, ANKRD55, TNNT2, EBF3, HOXD11, KCNQ5, SIAH3, PWWP3B, TMIGD3,
TMEM217, C12orf71
